Organism: Homo sapiens
Source: BioGRID ORCS
Library: Avana (CRISPRn, knockout, Cas9)
Format: Pool, negative selection
Genes scored: 17670
Analysis: CERES
Hit criterion: Score.2 (FDR) < 0.05
Study: Meyers RM (2017), PMID 29083409

Hits (1813):
PSMB3 RAN POLR2J POLR2L SS18L2 SNRNP200 BUB3 RPL37 SNRPD1 AIRIM DPAGT1 CDC123 DYNLRB1 CCT3 CHAF1B RPL12 PSMD7 VPS25 SARS1 DONSON KPNB1 WDR82 EEF2 TBC1D3C MASTL
CDK1 PPWD1 ESPL1 FARSB SNRPB TRMT112 PSMD14 TXNL4A ATP6V0C SNRPF UTP4 ETF1 MIS18A RPL23 RPL11 NEDD1 POLR2I RRM2 CHEK1 RACK1 KIF11 POLR3A ATP6V1F SCAP CDK7
POLR2B RPS13 POLR3K EIF2S1 FAU CDC16 MMS22L GINS2 PCNA KIF18A RPS11 ZPR1 SPC24 ANKLE2 RNPC3 NUP43 DDB1 CDC45 RUVBL1 POLR1C PSMA6 MYC PAFAH1B1 YARS1 PSMB6
FBL SRSF2 SUPT6H RUVBL2 RPP21 SF3A1 LUC7L3 PSMB4 POP5 POLR3H RNGTT UTP15 CCT4 POLR3B PMPCB SBDS RPLP2 PRPF31 LRR1 RPA2 SNRPA1 PRPF19 RFC3 DDX49 NELFB
NIP7 LSM2 RFC2 TOP2A DBR1 SYS1 PSMA1 PLK1 ZMAT2 SDE2 SFPQ CDCA8 POLR2A PPP1R12A SMU1 CHMP6 RPL9 WDR18 RPL4 RRM1 CDC5L WDR43 POLD3 RPS20 PRPF38A
SNRPD2 PFDN2 WEE1 TBC1D3H COPS6 AK6 UBL5 CRCP ELOB BUD31 NCAPG SNRNP25 AFG2B LONP1 TRRAP PRELID1 SOD1 CDAN1 POLE2 TIMM10 GINS1 PHF5A CFAP298 PSMA3 ZNHIT2
PDCD11 TUBB DUT SF3B5 MAD2L2 SNRPE DHX37 CDC27 MED30 PPP2R1A INTS3 DHDDS PDRG1 HNRNPK COPB1 THAP1 ATP6V0B AARS1 COPG1 CLTC RPAIN YJU2 RPS9 CNIH4 MED8
HAUS1 DNAJC17 CDC20 ANAPC4 CIAO1 SAE1 TAMM41 NOL10 DHX33 SF3A2 RPS29 MAK16 RPS16 RPL18 NUDT21 SF3B4 RPAP1 EFTUD2 RPA1 SRSF7 RPL27 SRBD1 CSNK2B VHL NCBP2
NMT1 USP5 POLR2D RPP40 SNAPC1 MCM7 TUBGCP2 TIMELESS RAD9A RPL17 SNAPC5 XAB2 PWP2 HYOU1 IMP3 ATP6V1B2 DHX8 POLR1A GEMIN5 NUS1 URB1 SF1 MARS1 XPO1 HINFP
EXOSC8 NUP85 ZBTB11 PUF60 RPLP0 XRCC6 PSMA5 DTYMK INTS11 BRF2 RBM25 PSMB5 EIF3A CPSF4 KARS1 GPN2 CDC23 RRP12 SNU13 ELP5 ARL2 SSU72 NACA HSPE1 TBCB
VCP TAF6 PSMG4 NSF POLR2C NOP58 MED11 USP36 OSGEP PCBP1 LYRM4 SRP14 CLNS1A DDX56 TAF1C ATP6V1G1 COPA POLR2E PSMD3 ANAPC11 PRPF38B RPP30 KRR1 ALG2 TARS1
NOC3L RPL19 PSMD6 GARS1 OIP5 SON COPS5 FOXD4 U2AF2 CENPW NDC80 CIAO2B RCC1 GPN1 TRIAP1 RPS28 WDR74 TTC27 PELP1 RSL24D1 DTL CIAO3 LETM1 TRAIP SF3B3
GTF3A GUK1 PSMD4 FAM25G PELO PSMA7 MDN1 RPL10A MMS19 NUP93 RPL32 DHX15 SBNO1 NARS1 RABGGTA TSR1 RPS12 FEN1 PRMT5 PTPN23 POLE KANSL3 PRPF8 UBTF GSPT1
NUP133 DPH3 RPS3 HDAC3 BUB1B DAD1 HSPA5 ROMO1 EIF2B3 MTREX EIF4A3 TCP1 RBM48 PPP1R8 PCBP2 NSMCE1 CENATAC EIF1AD ATP2A2 CDC7 CHMP2A HAUS5 CENPK TUT1 GTF2A2
SF3B2 U2AF1 EXOSC6 WDR77 VMA22 NOP56 SEC61A1 DCTN5 ELP6 ATP6V1A H3C15 SAP18 BIRC5 HNRNPM RPL24 SAP30BP TRNT1 ACTR2 PFDN6 ATP1A1 ALDOA DDX54 NFS1 RMP64 HEATR1
RPL14 INCENP UTP20 UBE2M WDR12 MTBP RPL8 DNM2 XRCC3 PHB2 ILF2 RPS6 GPN3 CCND1 GGPS1 INTS5 URI1 CARS1 GPS1 ST20-MTHFS CCAR1 EIF5 SUPT5H EIF3G PSMA2
TONSL MED26 RPL7A SEC13 CTCF TANGO6 IMP4 RPS19 EMC3 CLP1 SRSF1 EIF3B TPR RABGGTB EIF2B2 INTS9 CHERP LTO1 ACTL6A PAM16 YARS2 FNTB RPS8 RFT1 KTI12
TRAPPC4 MTOR PHB1 MCM3 ARMC7 PRPF40A MVK VPS51 RPL27A SF3B1 RPN1 NOP16 AFG2A RPS27A RIC1 RPL3 ARF1 DDX10 POP7 NOL6 IPO9 PDCD2 ORC6 ALG14 TBCA
DNAJC9 SHQ1 ACTR1A BMS1 SRSF3 POLR2H WDR3 WDR75 EEF1A1 KIN LSM8 ALG11 ZBTB35 RRS1 RPAP2 TBCC BUD23 MCM5 SPC25 RBM8A ZNF830 RBM22 PMPCA THOC7 SEH1L
UTP3 UBR4 MCM4 RNMT ELP1 H2BC11 NRF1 SLU7 SLC39A7 RPL31 GTPBP4 COPS3 LRRC37A3 DDX41 NUP205 CRNKL1 CDCA5 CDC37 DDX55 AGAP6 RPL38 SACM1L CPSF1 RPL5 GRPEL1
ACTR8 RAD21 CCNA2 RBM28 ARIH1 SNRPC RAD51C SF3A3 RPA3 VIRMA MED6 RAB6A IK QARS1 MRPL10 NLE1 CNOT3 STRAP PRPF6 RAD51D ECD NEDD8 NOP9 LSM7 TERF2
SASS6 PRC1 AQR WBP11 NAA15 TRAPPC8 ECT2 UBE2N RPL23A SENP6 PSMC5 RPS25 WDR7 CHORDC1 CDK9 KIF23 PFDN1 RPS14 DDX42 EIF3CL RBM19 PAXBP1 RACGAP1 RPL7 MED17
SNRNP27 YKT6 CKAP5 BANF1 ELL RPS15A EIF4A1 HSPA9 ZMAT5 TOMM22 DYNC1I2 TNPO3 RPL15 PDAP1 XRN2 SMC3 CHCHD1 SPOUT1 RBM14 NVL EIF3E TINF2 RBBP5 NOL7 COPS8
TTF2 NSMCE3 HNRNPC PMF1 ISCU WDR24 PPP4C POTEG DMAP1 IARS2 EPN3 RPN2 IARS1 EIF6 CDIPT RBM39 PPIL4 SMARCB1 LSM3 NOL9 PRIM1 BORA PYROXD1 RBBP4 SNRPG
HJURP PPP1R2 DYNC1H1 TUBG1 PSMD13 NOB1 HNRNPU COPB2 PAK1IP1 PKMYT1 ANAPC2 RBBP8 GNL3 MCM2 PPP1R10 INTS4 SSRP1 RPP14 UBA2 DHPS POLR1F CTU2 CIAPIN1 INTS1 COG3
CCT2 RAE1 SMN2 VPS41 RPS24 SMC4 RSL1D1 CUL1 CHAF1A GTF2B NCAPD3 TAF5 GAPDH PPP1R7 RPL18A BYSL VMA12 WDR5 RPL13 CMPK1 PMVK PPP2CA CPSF3 EXOSC4 TELO2
SMC2 ENO1 KIF18B JAZF1 NAPA CDT1 ARCN1 AP2S1 BCLAF1 PSMA4 PKM YJU2B TPI1 INTS7 MRPL57 GINS3 MRTO4 COPE NIFK FDXR ORC1 ISY1 DDX23 MRPL33 NOC4L
ILF3 PPA1 HYPK NCBP1 EIF2B4 SNRNP70 CENPA MVD RBBP6 RBM17 FOSL1 NUDC PPP1R11 POP1 EP400 MRPL49 TXN SRSF11 ERH NELFA ZNF207 EIF3F PRPF3 NUTF2 SYMPK
TIMM13 KCMF1 COPS4 SNW1 MED9 CTDP1 POLR2K TARDBP RPL36 EXOSC10 CACTIN DNAAF10 PLK4 SPCS3 SNAPC2 RPS17 BRIX1 CNOT1 WDHD1 THOC1 AURKB CDC6 MAT2A NXF1 POLD1
ZNHIT3 PABPC1 FBXO5 PPARGC1B TGS1 RFC5 BRD4 HARS1 PGS1 CUL2 PC SRP72 MARS2 CRKL CHMP5 POLR3E FXN AFG3L2 VPS18 CMTR1 AGAP5 CWC22 CCNH SLC25A28 RPLP1
GJA3 SPCS2 NOP14 EIF3D ELP3 SMG6 SUPV3L1 WARS1 CDC40 MCM6 TTI1 HNRNPH1 EPRS1 TUBGCP4 SRFBP1 RPS5 PSMC3 NR2C2AP TSPYL5 KRI1 RPS3A PRMT1 DDX47 TUBGCP5 SNAPC3
EXOSC7 H2BC4 EIF1 WDR55 PSMD1 AKIRIN2 SRP54 HAUS4 ANAPC13 HIRA CSE1L NHP2 CHCHD4 TTI2 RGPD6 TP53RK STIL GRB2 NCAPG2 MCM3AP TIMCC TRAPPC1 PCF11 ERCC2 ACTB
RPAP3 HAPSTR1 POLR1H GOLGA6A UPF1 NRDE2 IPO7 PPIL1 SART3 RANGAP1 PPA2 PPAN ZNF559 SOD2 CEP192 VARS1 EXOSC5 NOP10 MRPS21 ANKRD49 UBA3 LSG1 GTF2E1 XPO5 METTL1
POLR2F 729574 UPF2 TMEM258 RAD51 ZNG1B ALG1 DIS3 VPS54 EXOSC1 TRAPPC3 PSMC2 DCTN6 SYF2 OR1J1 TBL3 ATP5F1D ACLY MRPS23 NPAT BUD13 SNRNP40 HSPE1-MOB4 GPI RIOK2
NUF2 RIOK1 SMG1 VPS28 USPL1 H2AC20 HMGCS1 SRRM1 FAM86B1 TBC1D3B THOC3 COPZ1 PSMG3 DARS1 KLC2 NAA50 RPS23 LAMTOR4 RNF4 TOP3A RPL17-C18orf32 CINP CEP131 METTL14 VPS13D
HSD17B12 URM1 DDX20 MNAT1 TBCD H2BC14 OTOP1 EEF2KMT ZBTB17 EMC7 ZFP69B TAF10 TOMM40 NUMA1 AURKA MLST8 TTC4 RPL35 TIMM29 UQCRH PSMC6 CAP1 EXOSC2 EIF3I ZNF492
MRPL21 SMARCE1 ZC3H8 TAF8 EEF1G GTF3C2 MOG SMG5 ATP5ME SYT1 RPS2 MRPL39 ATRIP REV3L ICE2 NUBP1 NPLOC4 SLC7A6OS MSTO1 TMED7 DDX24 ERBB2 RRP1 GFER DPM2
PRKRIP1 POLR2G SCD NBPF11 TPX2 ANKRD20A2P ESF1 PGAM1 MTPAP ZCRB1 PPP1R15B CCDC86 STX5 DNAJC11 DDOST EMC1 OSTC TMED8 SEC61G NPIPA1 CPSF2 CAPZB NOP2 EBNA1BP2 C1QTNF4
CWC27 U2SURP NAE1 METTL3 PPIE TSEN54 SNAPC4 GMPPB NCOA4 ABCE1 RPL6 GBF1 SRRT EIF4E SMNDC1 SLC35B1 H3C13 NCAPD2 TAF7 NUP62 BOP1 PTPMT1 RNF8 CWF19L2 HNRNPL
THOC5 RCC1L POLR3F NUP160 MRPL27 TIMM17A UBC NBPF3 FCF1 SCFD1 ATP6V1E1 PSMD2 H2AC12 GTF3C6 PSD4 RPL26 UTP18 RRP15 CENPN STRN PPP6C POLR1B HAUS6 TXNRD1 TRAPPC5
DDX51 UBR5 PSMD11 HAMP UTP23 EIF3M NOTCH2NLA COX7C MRPL43 NDUFAB1 MPHOSPH10 WDR46 BRF1 GRHL2 PSMB2 ARGLU1 MRPL4 DDX6 RPS15 CCDC59 RPL37A EIF3H TICRR CFAP20 PABPN1
YY1 SART1 PCID2 MIS18BP1 H2BC13 TOPBP1 KRABD5 NFYC DNAJA3 DHX9 ATP5MF ANLN MYO18A POLR3C RBMXL1 HSPD1 YTHDF2 GINS4 MRPL16 ST20 SNF8 WDR1 NMD3 YRDC KLF7
TRAPPC11 PLEKHG3 SETD1A SNRPD3 LRRC37B PITRM1 TIMM23 GAR1 DDX21 UFD1 LIN9 NBEAL1 PSMG1 CCT8 IPO13 MYBBP1A SEM1 NUP155 CTR9 PNPT1 DDX11 AHCTF1 HMGN2 ZFP90 CENPS
DCTN2 BDP1 FIP1L1 MBTPS1 INTS6 NUP98 TIMM22 BARD1 MFAP1 KRTAP5-7 CCDC174 GET3 RPS18 HECTD1 SMG7 KLHL11 MRPL53 MEPCE HAUS8 TPP2 PPY UBE2L3 TEN1 HSF1 TAF1D
PI4KA OR7D4 PPIH BANP DDX19A POLR3D OLFML3 FTSJ3 NCAPH METTL16 WDR70 MED28 DPPA5 SNIP1 CBX1 BRK1 SNRNP35 MRGBP GET1 TCOF1 CTNNBL1 MOCS3 GPRIN2 KRTAP4-2 GGTLC2
ELAC2 HUS1 GTF2F2 INTS10 RGP1 RRN3 MRPS34 UBE2D3 MRPL12 RPF1 PTCD3 PSMD12 RNF14 FARSA CSTF1 GEMIN6 KRT10 ARPC4 MRPL38 TUBGCP3 OST4 MRPS14 RRP7A MED1 NSL1
ATR LAMTOR3 SRP19 AQP7 GNB1L ANAPC1 PGD PPIA H2AC13 FNBP4 DDX18 NUBP2 COPS2 WWTR1 THG1L LURAP1L TFAM EEF1B2 NUP88 GOLGA8K ABCF1 POLD2 MRPS11 PHAX EIF5A
PLA2G10 FGF10 CCT6A MED22 SDHAF2 DYNLL1 GOSR2 H2AC6 GMNN RPP38 MRPL18 NAT10 CDC42 BRCA2 RPE DHX29 EWSR1 IPO11 ZNF382 STRIP1 NOM1 OR7A10 MAU2 CHD4 VMP1
ADAT2 SRP68 MFN2 LSM6 ARRB1 XYLT2 H2BC6 CCT5 GRWD1 DERL2 TUBB8 ZNF317 PTPA HSCB TSEN2 CFD GTF2H2C MIOS USP8 PPME1 XRN1 HMGA1 CEP43 NUDT4 MST1
ELP2 STAT5A MYH9 EXOC4 PSME1 SEC63 SPDL1 ACTR6 LAMTOR2 ATL2 PAF1 RINT1 GEMIN4 NFYB LTBP3 MZT1 PCNX3 NCKAP1 ABHD11 PPP1CA TERF1 DCTN3 MRPL15 GTF2H1 TUBA1C
EFL1 SLC35B2 UBE2I TMA16 AIDA DPF2 HMGCR EPOP ALYREF FMC1-LUC7L2 PTDSS1 ARF4 TRIP13 GTF2A1 ASB4 STX18 H2AX CCNB1 PHF12 RBAK-RBAKDN DEK GNL2 CHMP3 PFN1 SETDB1
BAP1 MRPL55 C19orf53 TSG101 TMSB10 PPM1E MED4 TPT1 HOXD13 BRMS1 INTS12 INS NKAPD1 EARS2 RPS7 ZW10 PSMB7 GTF2H4 SCYL1 CCDC144A KLF5 GGNBP2 MRPS6 CDK6 INTS8
LRPPRC IFITM3 ERVW-1 LTV1 GALP DR1 ICE1 ATP5F1B ZNF14 TOMM20 ACTR1B POLA2 ACSL3 TTC7A SF3B6 HAUS3 BTF3L4 PDE4DIP TFRC PIK3C3 MRPL17 PLRG1 NUP107 WDR83 INTS2
IFT70A LSM11 FAM32A OR1D2 ZNG1E ABCG1 PRELID3B MTF1 HARS2 ARPC3 RPL34 PREB DHX16 JTB MRPS7 NHLRC2 ARL4D TLN1 ZNF763 LTB4R2 ETFB MAD2L1 DPY19L2 RPTOR ZNF676
DICER1 CENPH ANAPC5 FLII HGS SYT15 RARS2 ALG1L1P PSMB1 SEPSECS CRACD PRDM10 CHGA MCMBP RELA TARS2 SRCAP GTF3C1 POGZ TNNT2 PSMC1 ACACA UNC45A NUP35 UFM1
ACTR10 RCL1 SPATA31A6 PPRC1 DNTTIP2 TTC1 SRPRB SNRPB2 VPS52 ATP5F1E MED18 SRRM2 RAD17 EED RPL7L1 NDC1 ARFRP1 MRPL45 GPR61 CRLS1 NCAPH2 KAT8 LSP1 SMC5 CFDP1
IYD RPS27 VPS33A REXO2 POLR1E TBCE PRPF4 KBTBD4 CNOT9 CYCS SCRN2 WDR25 DOLK BUB1 NUP153 NUCB1 SIPA1 YAE1 WDR4 AAMP CENPC PYGM DIMT1 AARS2 TRIT1
NDOR1 TLK2 RTRAF ZNF442 CEBPZ MANF KATNB1 SUGT1 POLG2 SP2 MIPEP NUP54 ZCCHC9 MYO1H OR2T3 EIF2B1 ANAPC15 RHOQ NAGLU ZNF254 DENR RAD54L NAA25 MRPS5 CCDC144NL
NOL11 KMT2D NOS1AP H2AC18 CENPP DOHH SGO1 CASTOR3P MRPL35 GEMIN7 TIPIN RPSA TOP1 MRPS9 PPP1CB WNK1 LARS1 PSTK RNF5 LSM4 PYM1 SKIC8 KIF22 OR5K2 RSAD1
RTF1 PDPK1 FNTA FANCF PTPN11 TM7SF2 PDCD7 PSMD8 ZNHIT6 KANSL2 PAGR1 ATP6V1H COX17 RTCB HLA-C GGT1 ORC5 AHCY MRPL41 PSMG2 TLCD1 CENPE CASC3 KAT5 NGDN
MRPS22 MEN1 STN1 GCN1 RNF123 BCAR1 SKA3 OTX1 CPSF6 MRPL34 HEMK2 CNOT11 TICAM2 EIF4B TGFBR1 OR1E2 CENPS-CORT PPM1J PPIAL4G AP2M1 PRPF18 ERCC4 PEF1 COASY PES1
CENPT TYW1 CEP97 FOXL2 ITGB7 MED29 TBKBP1 NPM3 CFL1 POU5F1B MRPS12 RNASEH2C BRCA1 DDX27 DCLRE1B MSL1 PIK3R4 ELP4 RUMY2 SREBF1 DNAJB6 ARID3A SDC1 PIGS GAS2L2
KCTD10 TMED2 SSB DDX5 SYVN1 PIGH SFSWAP MTCH2 WBP1L EIF5B PFDN5 RANBP2 KANSL1 THAP11 YEATS4 EXOC3 ISCA2 RCOR2 TFDP1 CDK4 UNC50 KDM2A PDCD6 DNM1L ZNF506
DDX59 EPC2 TAF1B KDM8 EIF4G2 COA7 TEX10 RAC1 ZNRD2 RNPS1 COX15 SIN3A SNRPA RRP9 PRODH ZNF687 ZNF407 RBSN GTF2I MKNK1 ZNF133 DSCR4 RNF168 GPHRA NUP214
RPL29 RBM4 NPB SARS2 KRT17 FDX2 CSDE1 UBQLN4 DRD5 LINC03124 PARS2 TOE1 ARHGEF7 UBXN4 CDK11A ZNF728 COG7 MAP3K11 LENG8 H2AC4 MRPS31 MRPS16 MPDU1 SPDYE1 FDPS
CTPS1 HOXB13 VKORC1L1 MAD2L1BP NUCLEOLIN NDUFAF3 YBX1 TEDC2 IHO1 PNN H2AC14 NAA20 CDC73 BLTP2 IDI2 GPR45 KRTAP21-1 UTP11 PWP1 H3-3A TIMM9 ZC3H18 SETD2 DDX46 ESS2
KIF2C DPM1 HNRNPF TAF6L YTHDC1 RASGRP2 LIN7C KIFC2 JMJD6 TYW1B MRPS24 SCGB1D1 NAA40 NSA2 ANKRD36 LLPH CACNB3 MRPS35 PTBP1 NUDCD3 SGCA TKT ATG2A FRG2 SDHD
EGLN2 HTT PEX1 VPS50 GRK2 GTF2E2 H2AZ1 DSN1 PRRC2A NDUFS5 TTK CNP FAF2 PGPEP1 MAX MRPL2 IGSF5 SLC30A9 BCAN XRCC5 FAM89B NOP53 TGFBR2 URB2 DLG1
NFRKB NUFIP1 SZT2 METTL17 CORO7-PAM16 MED24 FAM133B BCAS2 ZBTB4 CADM4 CYC1 ARF6 CCDC12 MRPL23 SLBP UBAP1 NDUFB7 TIMM44 JUNB ACIN1 CDRT15P3 CRIPTO XRCC1 MED20 MTRNR2L8
UBA52 FANCM TUBGCP6 KRTAP5-9 GTF2H2 CNTNAP1 TFAP4 VPS37C NDUFB4 GSDMA KCNA10 CDK12 NRDC GAL OR2M3 TXNL4B HAX1 CSTF3 TSFM MRPL14 EXOC1 DBF4 SRPRA SUPT16H PGBDF
DRAP1 RPL28 SNUPN MAL PRORP MRPL19 PCGF2 ESRRA MED19 HSPA14 FBLIM1 NAF1 BHLHA15 UCHL5 HNRNPUL2 ING3 ZFP36L1 TBP USP7 ATP5F1A SRF ARID1A ALG5 PPAN-P2RY11 TAF2
AMBRA1 MYBL2 SPAG5 NOL12 YPEL5 TMEM184A PSMC4 ACHE TESMIN LCE1C H2BC18 EXOSC3 POTEJ RRAGA MRPS10 NISCH SUGP1 GPX5 EXOSC9 ATP5F1C GTF3C3 SGPP1 OR8D1 THAP12 FCGR1BP
ELOA3BP NEUROG3 RCE1 DYNLT1 COG6 CORO6 GRN GPR179 PISD MRPL32 TMEM82 TOMM70 MAP4K2

Screen: Cell-essential genes in BICR 6
To identify gene hits at an FDR < 0.05, ORCS estimated FDRs for the CERES Avana dataset using customized gold-standard positive and negative sets of genes. The custom positive set included genes essential in at least 90% of cell lines in both the CERES Avana dataset (PMID:29083409) and the 10 lines included in Bertomeu et al. (PMID:29038160). The custom negative set included genes essential in zero cell lines from one of the two datasets and in <=10% of the other dataset.
Cells: BICR 6 (Hypopharyngeal Squamous Cell Carcinoma Cell Line)
Setup: Timecourse, 21 Days
Phenotype: cell proliferation
